Organism: Homo sapiens
Source: Harmonizome dataset CMAP Signatures of Differentially Expressed Genes for Small Molecules
Set type: small molecule perturbation
Association: gene-small molecule associations by differential expression of gene following small molecule perturbation
Measurement: gene expression by microarray

Increased expression (99):
ABI3BP, AIM2, ANKH, ARHGAP1, ASIC1, ATXN7L1, CACNA1D, CACNA2D1, CAPN10, CD36, CDON, CHKB, COL11A1, CPEB1, CRHR1, CSF1, CTIF, CYP1A1, CYP1B1, DES, DGAT1, DRD1, DTNB, ECE1, EDN1,
EFR3B, FLOT1, GCNT3, GNAT1, GPM6A, GPR161, GTPBP1, HNRNPM, IFI6, IGKV1D-13, IL1RN, IL36G, ITPR2, KANK3, KCNA5, KCNAB1, KLF6, KLHL29, KMT2A, KRT17, KRT8, LILRA6, LOC100127972, LOC644450, LOC647070,
LRRC37A3, LRRC75B, MGAT5, MMP3, NABP1, NDOR1, NFKBIL1, NOP14-AS1, NPR2, OSBPL10, PADI3, PCDHB12, PCNX2, PCSK6, PDAP1, PDCD6, PDE4DIP, PDLIM7, PFKFB2, PIGC, PKP2, PRKG2, RAD52, RUSC2, SH3BP2,
SLC30A3, SLC34A2, SLC5A2, SLCO2B1, SNCA, SPHK2, STMN3, STS, TAF4B, TAS2R1, TGFA, TM4SF5, TNPO2, TONSL, TPSG1, TRABD, TRIM10, UCN, VEGFB, WDR62, ZFAND6, ZIM2, ZNF154, ZXDB

Decreased expression (96):
- GNG13 (G protein subunit gamma 13)
- OR1D2 (olfactory receptor family 1 subfamily D member 2)
- KCTD17 (potassium channel tetramerization domain containing 17)
- ERN2 (endoplasmic reticulum to nucleus signaling 2)
- AKAP5 (A-kinase anchoring protein 5)
- OLFML2A (olfactomedin like 2A)
- MBNL3 (muscleblind like splicing regulator 3)
- GSTCD (glutathione S-transferase C-terminal domain containing)
- HOXC5 (homeobox C5)
- PRSS53 (serine protease 53)
- BMP10 (bone morphogenetic protein 10)
- SDS (serine dehydratase)
- HLA-DMB (major histocompatibility complex, class II, DM beta)
- RASSF8 (Ras association domain family member 8)
- IBSP (integrin binding sialoprotein)
- RPGRIP1L (RPGRIP1 like)
- C1QB (complement C1q B chain)
- PRKCE (protein kinase C epsilon)
- CFAP70 (cilia and flagella associated protein 70)
- SLC35G2 (solute carrier family 35 member G2)
- CFHR4 (complement factor H related 4)
- SDC3 (syndecan 3)
- CCDC71 (coiled-coil domain containing 71)
- FKBP1B (FKBP prolyl isomerase 1B)
- MATK (megakaryocyte-associated tyrosine kinase)
- FGF13 (fibroblast growth factor 13)
- ZNF639 (zinc finger protein 639)
- EMP3 (epithelial membrane protein 3 (MAM blood group))
- SLC38A12 (solute carrier family 38 member 12)
- RPL10L (ribosomal protein L10 like)
- KANSL1L (KAT8 regulatory NSL complex subunit 1 like)
- BTBD8 (BTB domain containing 8)
- TCTN2 (tectonic family member 2)
- SGCE (sarcoglycan epsilon)
- PDE6B (phosphodiesterase 6B)
- VIPR1 (vasoactive intestinal peptide receptor 1)
- NPTX2 (neuronal pentraxin 2)
- SLC43A1 (solute carrier family 43 member 1)
- OTUB2 (OTU deubiquitinase, ubiquitin aldehyde binding 2)
- EPN1 (epsin 1)
- SCAI (suppressor of cancer cell invasion)
- PGR (progesterone receptor)
- HOXA4 (homeobox A4)
- CLGN (calmegin)
- KCNK5 (potassium two pore domain channel subfamily K member 5)
- PLA2G2A (phospholipase A2 group IIA)
- TSNAXIP1 (translin associated factor X interacting protein 1)
- RELB (RELB proto-oncogene, NF-kB subunit)
- TUT1 (terminal uridylyl transferase 1, U6 snRNA-specific)
- NPY4R (neuropeptide Y receptor Y4)
- KRT9 (keratin 9)
- DNAI4 (dynein axonemal intermediate chain 4)
- SMPDL3B (sphingomyelin phosphodiesterase acid like 3B)
- PLK3 (polo like kinase 3)
- S100A2 (S100 calcium binding protein A2)
- TBL1Y (transducin beta like 1 Y-linked)
- BEGAIN (brain enriched guanylate kinase associated)
- FFAR2 (free fatty acid receptor 2)
- FLJ22184
- DAGLA (diacylglycerol lipase alpha)
- FBXO2 (F-box protein 2)
- DOK2 (docking protein 2)
- MOB3B (MOB kinase activator 3B)
- ZNF76 (zinc finger protein 76)
- AIRE (autoimmune regulator)
- TRIM21 (tripartite motif containing 21)
- DAO (D-amino acid oxidase)
- RNF122 (ring finger protein 122)
- SLC67A1-AS (SLC67A1 antisense RNA)
- RNPEPL1 (arginyl aminopeptidase like 1)
- FOXF2 (forkhead box F2)
- VAX2 (ventral anterior homeobox 2)
- SLC16A4 (solute carrier family 16 member 4)
- CNPY4 (canopy FGF signaling regulator 4)
- DEPDC5 (DEP domain containing 5, GATOR1 subcomplex subunit)
- ITIH2 (inter-alpha-trypsin inhibitor heavy chain 2)
- TLR2 (toll like receptor 2)
- RLN1 (relaxin 1)
- PDE8B (phosphodiesterase 8B)
- CAMK1 (calcium/calmodulin dependent protein kinase I)
- CYP26A1 (cytochrome P450 family 26 subfamily A member 1)
- MYO1F (myosin IF)
- SERPINF1 (serpin family F member 1)
- KDM5C (lysine demethylase 5C)
- SEMA4D (semaphorin 4D)
- RAD54L2 (RAD54 like 2)
- BCL11B (BCL11 transcription factor B)
- OVOL1 (ovo like transcriptional repressor 1)
- MYOZ3 (myozenin 3)
- FADS2 (fatty acid desaturase 2)
- CTSD (cathepsin D)
- H2AC14 (H2A clustered histone 14)
- RHOBTB2 (Rho related BTB domain containing 2)
- PTGER2 (prostaglandin E receptor 2)
- NPTX1 (neuronal pentraxin 1)
- TFDP3 (transcription factor Dp family member 3)

Gene set: PNU-0230031-3632
